ART4
Homo sapiens, Harmonizome dataset LINCS L1000 CMAP CRISPR Knockout Consensus Signatures

ADP-ribosyltransferase 4 (Dombrock blood group). This gene encodes a protein that contains a mono-ADP-ribosylation (ART) motif. It is a member of the ADP-ribosyltransferase gene family but enzymatic activity has not been demonstrated experimentally. Antigens of the Dombrock blood group system are located on the gene product, which is glycosylphosphatidylinosotol-anchored to the erythrocyte membrane. Allelic variants, some of which lead to adverse transfusion reactions, are known. [provided by RefSeq, Jul 2008] (NCBI Entrez Gene Database, 420)

Link: https://ncbi.nlm.nih.gov/gene/420
Set type: gene perturbation
Association: gene-gene associations by differential expression of gene A following perturbation of gene B
Measurement: gene expression by L1000 assay

Increased expression (250):
ADO, CRIP2, CCND1, NUDT9, FGL2, CEBPA, PROM1, HOXC6, HS2ST1, CASP2, MDFIC, LGALS1, TMEM70, METRN, CA2, MYBL1, BGN, NPY1R, HMGCS1, VCAN, CARHSP1, MELK, PCLAF, NEAT1, NRGN,
DPYSL2, EIF5A, CPVL, LMO2, LAMP5, LAT2, CP, GET1, CCR2, SPARC, ST6GAL1, E2F2, GAS1, POSTN, ALCAM, MBOAT7, IDH2, SLC1A1, RRS1, SELENOT, TPPP3, FDPS, MICAL2, CRIP1, H2AC25,
REEP1, ANKRD10, POLR2I, RAP1GAP2, CCP110, RAD51C, PDLIM2, NPM3, OAT, BAD, BCHE, ASRGL1, PBK, ARHGAP29, EHHADH, NR3C1, NUSAP1, DCPH1, COL10A1, UBE2S, NECTIN3, HELLS, TNNT1, SPTSSA, HBB,
PRKD3, FZD6, FOXC1, FAM120A, PCP4, BMP4, MYCN, SHMT1, PLN, PTPRE, CDCA4, APOA1, FBXW7, TSEN34, SGCE, MYH10, SGK1, HIP1, PPP1R3C, PDE8A, BCAT2, GRB14, QPCT, TMSB15A, NR2F1,
ELK3, EIF4G1, INHBA, USP32P2, SHCBP1, RNH1, TSPO, MFAP5, CALCRL, PLAAT1, CDS1, BCL6, BEX1, E2F8, SC5D, CCDC47, PDLIM3, ARHGEF10, ELP5, SEPTIN10, SORBS3, SLC34A2, SIRPA, ACAT2, ATAD2,
LRCH4, FCER1A, U2AF1, CDC7, CCNB2, TSPAN12, STK39, RUFY3, TMEM243, ATG3, AGPAT5, AHNAK, ASPN, KCTD12, OSMR, PRC1, UBE2G2, GPSM2, SACS, SORL1, CALCA, MACROH2A1, NREP, FBXO5, S100A8,
ATP13A3, NR2F2, SNAP25, DDHD2, CSK, RAF1, SLC20A1, EDRF1, RPL39L, PDE9A, CX3CR1, PDPK1, FLNA, CREBZF, ETV5, LMNB2, IFT57, MRPL18, GTF2A2, RPRD1A, FLRT3, ARPC5L, CALD1, RDH11, CLDN1,
RAB5IF, EFHD2, PSD3, FAM216A, SERPINA5, DPYD, NKTR, PLK2, CILP, CHSY1, PNN, DHCR24, TNFAIP2, GNAO1, LRRFIP1, TYMS, FXYD2, GOLGA8A, SKP2, CLEC11A, TGFB1, PTGER2, SUB1, ARID4A, SLBP,
PITPNA, KIF3A, CCND2, H2AX, PDE10A, ANXA5, NOAZFP, ACAT1, TMEM259, RFC2, C2CD5, CLEC10A, HOOK1, AHR, CACNA1D, TMPO, PPIF, MBD2, COL1A2, SLC30A1, FN1, CRLF1, CDKN3, LTBP2, ERF,
EMC2, CCNE2, SFRP1, ALAD, ZDHHC11, CYRIA, RAD51AP1, HACD1, SSBP2, LGALS3, BAX, RARRES1, ARTN, C7, DHFR, PEX3, FEN1, PHACTR2, SSNA1, NDUFS7, GABBR2, RAB25, TNFSF13B, MAGEF1, CDH2

Decreased expression (249):
HSPB1, CHIC2, IFI27, AUTS2, CCL20, KRT5, ATF3, CXCL14, KRT14, CXCL13, SFN, FCGBP, IGFBP2, CHAC1, CXCL8, LSM5, CPA3, KRT15, TXLNA, CD69, STC2, NAV2, WFDC1, TCN1, TBX3,
NES, CST7, PITX3, PRAME, ALOX5AP, AQP3, LBH, IKBKE, ASNS, C1QA, IDO1, TRIM29, SAMSN1, MMP12, HPGD, CD52, GPM6B, FBN2, PI3, BCL2A1, JCHAIN, OPHN1, SPRR1B, KRT6A, C1QB,
LGALS13, HNMT, KCNJ2, ASS1, TUBB2A, LCK, ITPKB, IL7R, NEBL, RNASE1, NTRK2, NEDD9, MAFF, OLFM4, CA12, DLK1, PRSS21, SPINK4, CXCL10, SSX1, JAG1, ACP6, MMP19, LAMB3, PLPP3,
RELB, PLTP, BAMBI, SPRED2, ADAMDEC1, FIS1, LGALS3BP, MX2, KRT13, FABP5, CEACAM1, ABCA5, S100A2, TRAF1, TRAF3IP2, CNTN1, GNG11, EGFL6, AOC1, SCD5, TP63, RGCC, A2M, POLR1D, RUBCNL,
ADM, ACP5, KRT6B, CEACAM6, TUBB2B, RIPOR2, PKP1, DSP, SAT1, ISG20, SERPINB5, CNOT4, IFI44L, ISG15, ARPP19, VWF, WDR45, CALML3, C1S, ZNF395, RND3, SERPINF1, HEY1, GRAMD2B, PCK1,
LYPD3, AKR1B10, KRT20, CDH1, TCL1A, STXBP6, IL32, PTGDS, COCH, RGS1, CTSK, HSPA2, GBP2, PDLIM1, RCAN1, MORF4L2, NMRK1, PBX1, CSTA, CD3D, OAS2, ZFAND5, FAM107A, KRT16, USP18,
SERPINB1, TPST2, IFIT1, SLC26A3, SLA, AIM2, RSAD2, PERP, ADH5, CYP4B1, JARID2, TSC22D1, CDH17, TIMP3, OAS1, FCMR, WARS1, HERC6, ARL4A, TGIF1, KRT17, STAB1, DDIT3, PIR, NCF4,
CD248, ALOX5, CRABP1, ROBO1, KRT1, PNRC1, GPR183, SAMM50, LAMC2, MALL, CD163, S100P, CXCL11, LAPTM4B, ZMYND8, SERPINA1, FKBP9, C3AR1, CLCA1, BTN3A3, PLEK2, S100A9, DAAM2, CAPN3, RAB38,
DIPK1A, SELENBP1, PSG5, TMEM140, ATP9A, ABCG1, TRIB2, VEGFA, TFAP2A, SPRR3, MMP10, KRT18, FTH1, FOXO1, RETREG3, RHOB, PLS3, BEX3, MLPH, NR4A1, ENPP2, CCL4, IFI35, UBR4, PLEKHA5,
SLC2A5, BTN3A1, ASCC2, JUNB, EFNB2, THBS1, PCOLCE, PIK3IP1, GPX2, TSKU, ABHD4, GTF2IRD1, TAC1, CASC3, FMO4, EGR1, MSX1, AREG, RPS6KA2, UXT, STK26, NDFIP1, SLCO4A1, PER1
